# amrinone-2724

Organism: Homo sapiens
Source: Harmonizome dataset CMAP Signatures of Differentially Expressed Genes for Small Molecules
Set type: small molecule perturbation
Association: gene-small molecule associations by differential expression of gene following small molecule perturbation
Measurement: gene expression by microarray

Increased expression (98):
- ABCA7 (ATP binding cassette subfamily A member 7)
- ACTA2 (actin alpha 2, smooth muscle)
- ADGRL1 (adhesion G protein-coupled receptor L1)
- ALDH4A1 (aldehyde dehydrogenase 4 family member A1)
- ALDOB (aldolase, fructose-bisphosphate B)
- ALOX12P2 (arachidonate 12-lipoxygenase pseudogene 2)
- ALS2CL (ALS2 C-terminal like)
- APOM (apolipoprotein M)
- ASAP3 (ArfGAP with SH3 domain, ankyrin repeat and PH domain 3)
- ASMTL-AS1 (ASMTL antisense RNA 1)
- ATP9A (ATPase phospholipid transporting 9A)
- B3GALT4 (beta-1,3-galactosyltransferase 4)
- B3GNT4 (UDP-GlcNAc:betaGal beta-1,3-N-acetylglucosaminyltransferase 4)
- BRF1 (BRF1 general transcription factor IIIB subunit)
- CAMK4 (calcium/calmodulin dependent protein kinase IV)
- CATSPERZ (catsper channel auxiliary subunit zeta)
- CCL7 (C-C motif chemokine ligand 7)
- CD1E (CD1e molecule)
- CDC42EP2 (CDC42 effector protein 2)
- CDH11 (cadherin 11)
- CEBPD (CCAAT enhancer binding protein delta)
- CIB2 (calcium and integrin binding family member 2)
- COL4A6 (collagen type IV alpha 6 chain)
- CRAT (carnitine O-acetyltransferase)
- CTAG2 (cancer/testis antigen 2)
- DCN (decorin)
- DNAJA4 (DnaJ heat shock protein family (Hsp40) member A4)
- EEA1 (early endosome antigen 1)
- EGFR (epidermal growth factor receptor)
- EHMT1 (euchromatic histone lysine methyltransferase 1)
- ELF3 (E74 like ETS transcription factor 3)
- EPB41L5 (erythrocyte membrane protein band 4.1 like 5)
- EPS8L3 (EPS8 signaling adaptor L3)
- EXPH5 (exophilin 5)
- FBXL18 (F-box and leucine rich repeat protein 18)
- FBXO4 (F-box protein 4)
- FSHB (follicle stimulating hormone subunit beta)
- FUT7 (fucosyltransferase 7)
- FXYD7 (FXYD domain containing ion transport regulator 7)
- GABBR2 (gamma-aminobutyric acid type B receptor subunit 2)
- GULP1 (GULP PTB domain containing engulfment adaptor 1)
- H3C8 (H3 clustered histone 8)
- HLCS (holocarboxylase synthetase)
- HTR2A (5-hydroxytryptamine receptor 2A)
- HYAL1 (hyaluronidase 1)
- IGHA1 (immunoglobulin heavy constant alpha 1)
- IL1RAPL2 (interleukin 1 receptor accessory protein like 2)
- ING2 (inhibitor of growth family member 2)
- ITGB8 (integrin subunit beta 8)
- KCND3 (potassium voltage-gated channel subfamily D member 3)
- LAMP1 (lysosome associated membrane protein 1)
- LARGE1 (LARGE xylosyl- and glucuronyltransferase 1)
- LDOC1 (LDOC1 regulator of NFKB signaling)
- LENEP (lens epithelial protein)
- MTARC1 (mitochondrial amidoxime reducing component 1)
- MTARC2 (mitochondrial amidoxime reducing component 2)
- MUC2 (mucin 2, oligomeric mucus/gel-forming)
- MUC5AC (mucin 5AC, oligomeric mucus/gel-forming)
- NADK (NAD kinase)
- NCAM1 (neural cell adhesion molecule 1)
- NEFM (neurofilament medium chain)
- NFKBIB (NFKB inhibitor beta)
- NID1 (nidogen 1)
- NOS1 (nitric oxide synthase 1)
- NPHP1 (nephrocystin 1)
- OMG (oligodendrocyte myelin glycoprotein)
- OXTR (oxytocin receptor)
- PAPPA2 (pappalysin 2)
- PCDH17 (protocadherin 17)
- PICALM (phosphatidylinositol binding clathrin assembly protein)
- PLAAT2 (phospholipase A and acyltransferase 2)
- PLCD1 (phospholipase C delta 1)
- PLD2 (phospholipase D2)
- PLK4 (polo like kinase 4)
- POLDIP3 (DNA polymerase delta interacting protein 3)
- PPP1R37 (protein phosphatase 1 regulatory subunit 37)
- PSMD5 (proteasome 26S subunit, non-ATPase 5)
- PTPN13 (protein tyrosine phosphatase non-receptor type 13)
- PURG (purine rich element binding protein G)
- PVT1 (Pvt1 oncogene)
- RAB11B (RAB11B, member RAS oncogene family)
- ROBO3 (roundabout guidance receptor 3)
- RTEL1 (regulator of telomere elongation helicase 1)
- SELP (selectin P)
- SIPA1L1 (signal induced proliferation associated 1 like 1)
- SLCO2B1 (solute carrier organic anion transporter family member 2B1)
- SNCA (synuclein alpha)
- STATH (statherin)
- SYTL2 (synaptotagmin like 2)
- TAS2R1 (taste 2 receptor member 1)
- TBC1D16 (TBC1 domain family member 16)
- TBX5 (T-box transcription factor 5)
- TEX12 (testis expressed 12)
- TPH1 (tryptophan hydroxylase 1)
- TSPY1 (testis specific protein Y-linked 1)
- WDR25 (WD repeat domain 25)
- XDH (xanthine dehydrogenase)
- ZFPM2 (zinc finger protein, FOG family member 2)

Decreased expression (100):
- ABHD3 (abhydrolase domain containing 3, phospholipase)
- ACADSB (acyl-CoA dehydrogenase short/branched chain)
- ACTR3B (actin related protein 3B)
- ACVR1 (activin A receptor type 1)
- ALKBH4 (alkB homolog 4, lysine demethylase)
- ANXA2P2 (annexin A2 pseudogene 2)
- ARG1 (arginase 1)
- ARMCX4 (armadillo repeat containing X-linked 4)
- ATAD2B (ATPase family AAA domain containing 2B)
- BAHD1 (bromo adjacent homology domain containing 1)
- BCORL1 (BCL6 corepressor like 1)
- BIK (BCL2 interacting killer)
- BNC2 (basonuclin zinc finger protein 2)
- BTBD8 (BTB domain containing 8)
- CA11 (carbonic anhydrase 11 (inactive))
- CCDC106 (coiled-coil domain containing 106)
- CCDC57 (coiled-coil domain containing 57)
- CCDC9 (coiled-coil domain containing 9)
- CCL4 (C-C motif chemokine ligand 4)
- CD3D (CD3 delta subunit of T-cell receptor complex)
- CEP295 (centrosomal protein 295)
- CHM (CHM Rab escort protein)
- CIC (capicua transcriptional repressor)
- CKB (creatine kinase B)
- COLQ (collagen like tail subunit of asymmetric acetylcholinesterase)
- CRADD (CARD and death domain containing adaptor protein)
- CTSV (cathepsin V)
- CYP7B1 (cytochrome P450 family 7 subfamily B member 1)
- DDX60 (DExD/H-box helicase 60)
- DIP2A (DIP2 acetate--CoA ligase A)
- DNMT3B (DNA methyltransferase 3 beta)
- DOCK4 (dedicator of cytokinesis 4)
- EGR2 (early growth response 2)
- ETAA1 (ETAA1 activator of ATR kinase)
- FAM131A (family with sequence similarity 131 member A)
- FER (FER tyrosine kinase)
- FGF23 (fibroblast growth factor 23)
- FOXD1 (forkhead box D1)
- GCH1 (GTP cyclohydrolase 1)
- GPR75 (G protein-coupled receptor 75)
- GPRC5C (G protein-coupled receptor class C group 5 member C)
- H3C10 (H3 clustered histone 10)
- HDAC7 (histone deacetylase 7)
- HOXC8 (homeobox C8)
- IDI2-AS1 (IDI2 antisense RNA 1)
- IL4R (interleukin 4 receptor)
- INF2 (inverted formin 2)
- KDM5C (lysine demethylase 5C)
- KIF17 (kinesin family member 17)
- LINC00597 (long independently transcribed non-coding RNA 597)
- LOC100287590
- LSM14B (LSM family member 14B)
- MAP3K1 (mitogen-activated protein kinase kinase kinase 1)
- MBIP (MAP3K12 binding inhibitory protein 1)
- MICAL3 (microtubule associated monooxygenase, calponin and LIM domain containing 3)
- MOCS3 (molybdenum cofactor synthesis 3)
- MRTFB (myocardin related transcription factor B)
- MTCP1 (mature T cell proliferation 1)
- NRGN (neurogranin)
- OLAH (oleoyl-ACP hydrolase)
- OPA3 (outer mitochondrial membrane lipid metabolism regulator OPA3)
- PACC1 (proton activated chloride channel 1)
- PADI2 (peptidyl arginine deiminase 2)
- PAK1 (p21 (RAC1) activated kinase 1)
- PCDHGB5 (protocadherin gamma subfamily B, 5)
- PDK4 (pyruvate dehydrogenase kinase 4)
- PENK (proenkephalin)
- PGP (phosphoglycolate phosphatase)
- PITX2 (paired like homeodomain 2)
- PLAG1 (PLAG1 zinc finger)
- PLCB3 (phospholipase C beta 3)
- POR (cytochrome p450 oxidoreductase)
- PRICKLE3 (prickle planar cell polarity protein 3)
- PRKCZ (protein kinase C zeta)
- PRR7 (proline rich 7, synaptic)
- PTGS2 (prostaglandin-endoperoxide synthase 2)
- PYGB (glycogen phosphorylase B)
- RGS19 (regulator of G protein signaling 19)
- RHBDF2 (rhomboid 5 homolog 2)
- RHOBTB2 (Rho related BTB domain containing 2)
- SCUBE3 (signal peptide, CUB domain and EGF like domain containing 3)
- SEMA4D (semaphorin 4D)
- SLC12A8 (solute carrier family 12 member 8)
- SLC15A3 (solute carrier family 15 member 3)
- SLC35E3 (solute carrier family 35 member E3)
- SLC68A1 (solute carrier family 68 member 1)
- STAG3L4 (STAG3 cohesin complex component like 4 (pseudogene))
- TBL1Y (transducin beta like 1 Y-linked)
- TM7SF3 (transmembrane 7 superfamily member 3)
- TMC5 (transmembrane channel like 5)
- TMEM120B (transmembrane protein 120B)
- TMEM209 (transmembrane protein 209)
- TNFSF14 (TNF superfamily member 14)
- TRIM22 (tripartite motif containing 22)
- USP6NL (USP6 N-terminal like)
- VILL (villin like)
- VN1R1 (vomeronasal 1 receptor 1)
- VPS50 (VPS50 subunit of EARP/GARPII complex)
- ZBED1 (zinc finger BED-type containing 1)
- ZNF225 (zinc finger protein 225)
